CPC008 PC3 24H-ncgc00241426-02-10.0
Homo sapiens, Enrichr library LINCS L1000 Chem Pert

Set type: genes differentially expressed after treatment with a drug or compound
Resource: https://clue.io/

Up-regulated or higher (42):
- A4GALT (alpha 1,4-galactosyltransferase (P1PK blood group))
- ABHD2 (abhydrolase domain containing 2, acylglycerol lipase)
- ACAA2 (acetyl-CoA acyltransferase 2)
- ADH5 (alcohol dehydrogenase 5 (class III), chi polypeptide)
- ADRA1A (adrenoceptor alpha 1A)
- AKR1B1 (aldo-keto reductase family 1 member B)
- APEH (acylaminoacyl-peptide hydrolase)
- APMAP (adipocyte plasma membrane associated protein)
- ASAP2 (ArfGAP with SH3 domain, ankyrin repeat and PH domain 2)
- ASB4 (ankyrin repeat and SOCS box containing 4)
- ASIC2 (acid sensing ion channel subunit 2)
- ATF1 (activating transcription factor 1)
- ATG9A (autophagy related 9A)
- ATP2B2 (ATPase plasma membrane Ca2+ transporting 2)
- BNIP3 (BCL2 interacting protein 3)
- BTD (biotinidase)
- CALU (calumenin)
- CAPZA2 (capping actin protein of muscle Z-line subunit alpha 2)
- CDC14B (cell division cycle 14B)
- CLN5 (CLN5 lysosomal BMP synthase)
- COPZ1 (coat protein complex I subunit zeta 1)
- CPNE6 (copine 6)
- DHRS2 (dehydrogenase/reductase 2)
- DNAI2 (dynein axonemal intermediate chain 2)
- DRD1 (dopamine receptor D1)
- FBXO9 (F-box protein 9)
- HEBP1 (heme binding protein 1)
- HNRNPAB (heterogeneous nuclear ribonucleoprotein A/B)
- HNRNPH3 (heterogeneous nuclear ribonucleoprotein H3)
- HUS1 (HUS1 checkpoint clamp component)
- JMJD7 (jumonji domain containing 7)
- KIAA0509
- KLF9 (KLF transcription factor 9)
- NALF2 (NALCN channel auxiliary factor 2)
- NPHS1 (NPHS1 adhesion molecule, nephrin)
- NQO2 (N-ribosyldihydronicotinamide:quinone dehydrogenase 2)
- PNMA2 (PNMA family member 2)
- RAP1GAP (RAP1 GTPase activating protein)
- RREB1 (ras responsive element binding protein 1)
- SMYD3 (SET and MYND domain containing 3)
- TMEM230 (transmembrane protein 230)
- VAV3 (vav guanine nucleotide exchange factor 3)

Down-regulated or lower (5):
- ATXN7L1 (ataxin 7 like 1)
- C2orf72 (chromosome 2 open reading frame 72)
- CDC42BPA (CDC42 binding protein kinase alpha)
- GPRASP3 (G protein-coupled receptor associated sorting protein family member 3)
- SRCAP (Snf2 related CREBBP activator protein)
